Organism: Homo sapiens
Source: Enrichr library LINCS L1000 Chem Pert
Set type: genes differentially expressed after treatment with a drug or compound
Resource: https://clue.io/

Up-regulated or higher (39):
SIRT3, APOC1, CBFA2T2, EHD3, YME1L1, CDK10, SPACA9, CA12, APOE, FN1, LAP3, INVS, ECEL1, MELK, NAXD, ZC3H7B, AK2, SGF29, CRY2, CACYBP, DICER1, SPAG7, IGHM, DSG2, HSPH1,
ARHGAP28, ADH5, TLCD3A, PTK2B, DGCR11, HNF4G, ZNF586, HSP90B1, NOTCH1, HOMER2, PKP3, CREM, AASS, SORBS3

Down-regulated or lower (13):
API5, APOE, ASAP2, BRD3OS, CDKN2A, CPNE6, ERVMER34-1, IMPDH1, NFATC4, NOS2, NTRK2, ZNF783, ZNHIT2

Set: CPC008 VCAP 6H-tl hras27 brd-k15166186-10.0
